# GSE74251 0 V 3 DECITABINE HUMAN

Organism: Homo sapiens
Source: Enrichr library RummaGEO DrugPerturbations 2025
Set type: genes differentially expressed after treatment with a drug or compound
Resource: https://rummageo.com/

Up-regulated or higher (1555):
BAIAP2L2, RASSF8, SPDYC, OBSCN, TNNI2, CYSRT1, ADAMTS2, ANGPTL2, EDARADD, GBA3, CILP2, NPTX1, HS6ST2, EPB41L4B, FAM43B, BMP8A, SCN5A, DDX4, APCDD1, ELOVL5, ARRDC4, GLIPR1, MUC15, AGPAT1, LXN,
PNMA6A, ECRG4, DLX3, PACSIN1, THBS1, NSMF, CDK11A, SLC75A1, TTC28, COL20A1, CKB, ABTB2, RBM44, MAP3K14, MRC2, NUDT10, CDC42EP2, TNNC1, DCAF8L1, BCL6B, APLP1, MB21D2, KANK3, EMP1, ANGPT2,
PLPPR3, RASGEF1C, STRA8, MOCS1, GAGE12J, SVEP1, NXN, HORMAD1, TUB, PPP1R16B, SOX1, MS4A4E, MSN, MTSS1, HOXB4, TTC9, C1QTNF4, RAB3IL1, TRAPPC14, MAGEC1, RFLNB, NKX2-4, ARID5A, FAM133A, MAPK4,
PRSS50, TDRD12, CTLA4, IGFBP1, PRRX1, GJD3, HSF5, CT45A1, ZG16B, GAGE12F, RET, CARD14, TEX13C, MAGEB16, MAGEA12, RNF207, TRIM49, COL9A2, MAGEA10, MEGF6, PROSER2, RTL5, ACHE, WWTR1, DCAF4L1,
KBTBD13, GRINA, KRT17, ARC, POU3F1, COL26A1, AMOTL1, COL5A1, NEFH, NRBP2, TCN2, TUBGCP6, SRRT, KLK5, RPA4, YY2, LEF1, PCDHGB4, KCNJ4, ADGRL2, CCKBR, NECTIN4, KRT6A, FOXQ1, UNC13A,
TMEM63B, PRAMEF12, NFATC2, HSPA2, TRIM43, FERMT2, APBB1, TAF7L, COL18A1, AEBP1, GCNA, TDRD1, PPP1R14A, SEMA6C, ZDHHC8, CARMIL2, CORO2A, SH3PXD2B, FSTL5, KHDRBS3, PDZD4, CUL7, TNFAIP2, PADI1, GAK,
TAF1L, RADIL, AQP5, TRIM55, APOBEC3C, LYNX1, DYSF, SP9, AMZ1, MEN1, ZIC1, SMOC2, HOXC9, TACSTD2, PPP1R18, SLIT3, ASB2, SMAD3, PDIA2, GRAMD2A, MOXD1, PNMA1, NINL, NES, GLB1L,
UNC13D, SPON1, CCND1, PRAME, CARNS1, CRMP1, C14orf132, TMEM151B, CYP2W1, DCAF4L2, COLEC11, HHEX, CT45A8, HIC1, MYO7B, ITGB2, GPAT2, AURKC, MMP1, CAMK2B, PTPRS, FRMD8, DMRTB1, DPEP3, IFI27,
NIPAL4, MRI1, DTX3, INTS6L, LRP2, TLNRD1, SYNM, NUPR2, SPATA18, MEIOB, SPNS2, TDRD15, FZD9, PLSCR3, NME4, HIVEP2, CALML5, ATRN, SEC14L5, XAGE3, JAG1, TMC8, LRRC3, TIGAR, ESRP2,
TSPOAP1, PDE6B, MPO, TOM1L2, WIPI1, TPTE, SLC25A23, STAG3, H1-3, ZNF518B, EPM2AIP1, TEX13D, CPSF1, KIF1A, TIMP3, EGR3, KLK8, MAPT, MPV17L, REXO1, COL6A2, BICD2, PLXNB3, RASA4, FBXL6,
MAP9, TMEM47, TMEM266, APBB1IP, SOHLH1, TSPYL5, RHCG, DNAH12, KCNJ8, REXO2, ADGRD1, MAGED4, CASTOR2, ZMIZ2, ZNF606, PLCD3, H2BC3, SAGE1, GATA2, TRIB1, TYW2, ZNF711, SFXN5, MCC, H4C15,
FOS, NKX6-3, CSTB, FJX1, PXDC1, EPHA8, TUBA3C, COL6A1, WTIP, CITED2, CDO1, PNMA5, RPS27L, SLC39A4, ENC1, VCX, EMILIN3, RCN3, SLTM, DPPA5, ARHGAP39, PLD3, DKK1, TEX15, MEIS1,
NAP1L3, SLC30A3, MAEL, FMR1NB, VWA2, MLC1, RBMXL3, DOC2B, ZNF225, PPP1R10, ZNF229, LIMD2, KRT18, SDC2, FAM169A, COCH, VCX3A, RTL1, MYRF, TTC7B, MAP3K9, KCNN4, C1orf167, GDF15, HSPA1A,
LY6G6C, PALM2AKAP2, TCEA2, CA12, S100A11, TMTC1, TSC2, SLC1A7, CACNA2D2, SLC6A6, LGALS1, GGA3, ZNF646, ITPRIPL1, CDKN1C, BTG2, INPP5F, CMIP, B4GALNT4, B3GNT9, GLB1L3, CBLN1, KRTAP3-1, LAMA5, CAV1,
PANX2, NAP1L2, ROGDI, GASK1B, GSTM5, PRDM15, ELFN2, TMEM52, SCO2, CASZ1, ZNF879, OCA2, DHRSX, FUZ, LZTS3, TRIM49C, SIX1, EFNB2, AMN, KLHDC8B, ARID3B, OGFRL1, DGKG, TNFRSF18, DLX2,
PRR12, HOXD9, EPDR1, ACADVL, SULF2, TUBB6, HYPK, HBA1, TAFA5, FILIP1, CDH19, CTSL, PSORS1C2, HERC5, TLE7, FGF22, TUBA3E, RASSF4, PAGE2B, GPRC5A, LINGO3, H1-1, CDKN2A, SLC12A4, RIPK3,
H3C7, DND1, PRR23B, BMP6, CHST10, SPMIP9, ZNF365, TRIM49B, LRRC4B, GRIN2C, TEX11, HSPB1, TRIM29, KRT86, TMEM200B, HEYL, SFRP5, MTCL1, MDFIC, VPS35L, PKP1, DRD1, CT45A10, GPR3, FGF4,
RUNX3, CYP26B1, SRGAP2, HYAL4, SPNS1, SCARA5, CRACR2B, FURIN, KCNJ12, ARHGEF25, WWC3, NKIRAS2, NDN, NRP2, TNFRSF10C, ADSS1, OPRD1, FASN, HOXD1, RBM46, IZUMO4, CIART, FBRSL1, SCAF1, SOX30,
ZNF350, PNMA8B, L1TD1, RRM2B, BAIAP3, CHST11, LACC1, MFSD2A, CLIP4, RYR1, GSPT2, CFAP119, ZFAND4, ATP2B3, AQP3, ARFGAP1, APOE, TFDP3, HAS3, S100A3, CLCN2, MYADM, HOMER2, TMEM121, DLGAP1,
ST6GALNAC2, FGF3, ANPEP, SBSPON, DHRS2, RRBP1, SOCS3, ZNF395, SLC16A6, FGFRL1, RNF150, ZNF300, KCNS1, EGFLAM, ZIK1, MYH10, IQGAP2, EOMES, NKD1, SYT12, SPTBN5, RAMP2, PCDHB3, FTCD, PCDHB5,
P3H2, CCDC9B, LMTK3, FGFR1, PTGER2, CCDC3, STAB1, DENND4B, TEAD3, CDX1, NETO2, PON3, TNFRSF14, MKRN3, FOXF2, MFAP2, PLAC8, ANO1, KRT80, FER1L6, ZNF532, IER3, FGF20, SCN2A, KCNIP3,
MID2, DCAF8L2, SEMA3F, RHOXF2B, KMT2B, FLT4, AREG, LOC102724428, DUOX2, CECR2, MROH2A, H3Y1, VIM, HDGFL3, ADCY1, SNCB, STK31, TAF1C, VCX2, PDE2A, CDK20, MAP4K2, ACTN1, HDAC4, EFNB1,
KLRG2, FBXW10B, ATOSB, PTH2R, LRCH4, MTERF1, SSX2B, RAMP1, NECTIN1, UBA1, DCLK1, MAP10, DUSP7, DSC3, SNAI1, CALML3, ONECUT3, DENND5A, KCNF1, DPYSL5, RND2, KLHDC7A, RTN4RL1, BHLHA9, ARID3A,
LRP12, BMERB1, WDR17, GALNS, ADAP2, ESPN, CAV2, CNRIP1, SLC4A3, TEAD2, NPFFR2, GYG2, SLC16A10, RASIP1, RGPD1, IFFO1, COL4A1, HLTF, EHD1, DTX2, SLC12A3, NFKB2, EDN1, AMDHD1, HNRNPC,
CROCC, GUCY1B1, CCDC24, ENTREP2, PALM, USP2, VPS18, TSPAN18, SYT8, ADGRG1, KIF20B, COL9A3, RTL8A, PLEKHF1, LINGO1, MICALL2, PPP2R3A, ICOSLG, CLCN4, ACTA2, ZFTA, GBA1, NHERF2, MAGEA3, MYEOV,
H2AB2, ZNF114, MEI4, PLAT, EGR2, SLC5A5, SIRPA, TUBA3D, UTS2R, FZD10, FN1, UBXN10, DAPK1, LPCAT4, NEFL, SPEG, PRAMEF8, PLXNA3, FKBP1B, FUOM, GLRB, SMIM29, ADAD2, SMC1B, TFEC,
NDUFAF3, ZNF217, MICALL1, TINAGL1, BEX3, DLL3, GPR63, MIA, OLFML2A, HTRA3, EGR1, RAB3B, MYBPC3, KRT85, RAB31, H2AC4, KLK6, CEBPD, PREX1, CT45A5, WNT16, MYL9, DPYSL4, GPX3, BEX5,
KIF5A, KDM4E, ADGRG5, CD19, CEP41, POMZP3, HEPHL1, PRR20E, MUC5AC, CPA4, SRSF5, SYNGR1, ZNF274, SLFN11, ZNF814, PFDN6, AKR1B1, CPAMD8, ADPRHL1, SYNE1, TBC1D24, EPHA2, COX7A1, MDM2, TIMP2,
SOX4, WWC1, SPIN3, ASPNAT, MAPK8IP2, TLE3, CHD6, FLG, PDCL2, ABHD11, BTBD18, ZNF625, TTYH3, EVL, PALD1, ZDHHC11, EFEMP2, EPS8L2, ARMCX1, EVC, PSMA8, CRIM1, SACK1H, ZNF423, FSD1,
RBP1, RERG, ASPHD1, RNF212, GDF6, FES, NKPD1, NDRG4, IER5, ABCC10, ARAF, PLEKHO1, TGM2, SULT4A1, SKIC2, OSBPL3, ALPK3, DUSP6, ISM2, DPPA2, USP11, SDC1, SLC24A4, HOXB3, DIPK1B,
ZNF804A, ELL, FOXE1, CHST6, KRT81, SHISA7, PNPLA2, GOLGA7B, MOSPD3, PABIR3, JARID2, ANTXR1, MAGEA4, SYCE1, PRR13, CPM, SHC1, HSD11B1L, CRISPLD2, SLC17A9, CTAG2, GAGE1, LHX9, GDPD3, ARL10,
SALL2, FSTL1, SIN3B, CTCFL, IFFO2, TAL1, RAPSN, SMIM10L2B, KCNV2, TNRC18, TRIM48, PCDHB6, ZNF304, LUM, RORA, RELL2, MED12L, EID1, ZNF22, SCARF2, CACNA1H, SLC52A1, B4GALNT1, SCX, SH3BP1,
CSPG4, KLK10, LIFR, PCDHGA3, RTL8C, ST3GAL1, OLFM1, INTS1, PIK3CG, SLC22A17, LCAT, CBARP, GPR153, CDIP1, GDA, MICAL1, PAGE5, CD68, NKX3-1, ADAMTS14, FGF19, AGRN, ZFP36, CCNI2, NTSR2,
TGFB2, H2BW1, ZNF239, GIPC2, GGT1, ZCCHC24, MACROH2A2, SPESP1, TH, GMIP, ZFPM1, SERPINA1, UCHL1, NOL6, TRO, APOBEC3B, FHOD1, PLIN4, CCDC136, GGT7, CAPN5, PDGFC, LAPTM4B, USP26, NTN1,
RAB34, PYCARD, TGFBI, ENTPD8, TMEM179, GLIS3, MAGEH1, KSR1, C12orf56, FOSL1, COL27A1, KIAA1549L, JMJD4, ABCD1, HCLS1, KLF2, PHLDA3, CSAG1, RIPK2, ACOT2, DPEP1, IGFBP7, CCDC71L, HDGFL1, ZYG11A,
PCOLCE2, PKIG, CALCA, FOSB, TP63, FAM184A, RGS12, MAGEA11, MLF1, DUSP5, PRDM13, PPP3CA, NALF2, HELZ2, ADGRL3, PRSS22, PTCHD4, SYTL2, GPT, SLC13A3, SPTBN2, C15orf62, ZNF551, LY6K, TGFBR2,
BEX4, NRIP3, ACY1, ZFP92, FRMD6, PRRX2, GPX7, RFPL4B, SEMA3G, TGFA, H1-5, ZNF91, CORO6, KHDC1L, PTGDS, STC2, GFPT2, KCTD12, MIMS2, TAF7, CABLES2, SIX4, CRLF1, ECHDC3, PDLIM4,
TCF15, ADAM11, TDRD6, KRT5, C3, CLSTN1, COX7B2, LDHD, LAMA2, FHIP2B, BMP4, PCDHA4, SOX8, CDC42BPG, H2BC4, KISS1R, GPR176, H2AC1, LIMK1, BAHCC1, TAF10, ITGBL1, STOX2, EXO5, ARNT2,
ERRFI1, VANGL2, PASD1, NEURL1, SLAIN1, TNXB, RGPD8, C1orf116, PAGE2, PAX2, SHH, MAT2A, NABP1, PIK3R5, LIF, FKBP6, PITX3, COL6A3, ZNF75A, SRF, MFNG, PHF8, KRT6B, MAGEA6, ATG2A,
RGL3, SOX18, FBLN2, KRT13, DRC9, SPAM1, PTAFR, PIDD1, TAF11L11, SPARC, EN2, ACSBG1, CD24, RASD1, RNASE12, BCAT1, OGDHL, IKZF1, COL23A1, WNK3, PNMA6E, CEACAM6, SERPINE1, CATSPERG, SRMS,
HS3ST6, PIWIL2, SSX3, TDRD9, GBGT1, HIC2, MX2, NSG1, AGK, CCDC144A, OOEP, C4orf54, FDXR, RGS14, ZIM3, MLH1, CLU, NLRP2, KRT12, CD22, GAMT, ANKRD65, EEF1AKMT4-ECE2, VASN, IGF2BP3,
DPYSL3, KRT7, LONRF2, EZHIP, SMARCA1, WDR97, LCMT2, PARVB, BHMT2, XAGE1A, MSLN, MOGAT3, MEI1, SMTN, SCNN1A, KREMEN2, NNAT, VILL, KIRREL1, CACNA1E, HOXD13, PLPP7, CCER1, TRIM50, DOCK4,
SSU72L4, HES2, ARMCX2, ID4, NBEAL2, FOXD3, RPTN, SSX1, KCNQ5, ZNF736, MAGEA1, NR5A1, ICAM5, RRAS2, CLASP1, ZDBF2, MYO7A, MORC2, DIRAS1, CAMKV, NPY4R2, APBA2, DEPDC7, PPP4R3C, NELL2,
NR4A1, JCAD, EPPK1, ZFP69, SIDT2, CACNA1B, GPX2, SLC4A11, ACP5, TUBA4A, NOTCH3, CEL, CABYR, PEG10, MAP1LC3B, IGFBP5, TPM2, HHIPL1, TMEM132B, TAGLN3, NR3C1, ATAD3B, HTRA1, KRABD3, DOC2A,
SLC6A20, PCDHA6, POMC, GRIA2, LOC102724560, SMPD3, H3-4, RGMA, APOBEC3G, ZNF134, MAGEA8, PCSK1N, PLEKHG2, FLNC, CYGB, TRIM43B, ANK1, PLTP, RHOXF1, NPTX2, KRABD1, TBX3, SNAI2, DUSP4, CERS1,
BAX, SFRP1, KIRREL2, EML1, NOTCH1, PLIN2, ZNF502, CASKIN1, PGGHG, LIN28B, GLDC, FAM120AOS, HOXB2, NLRP1, DNAH3, ZNF841, CPT1C, HOXC12, ELOVL4, UBASH3B, ZNF268, MAGEB3, PRR20G, SLC2A3, NPFFR1,
ADAM8, ULK1, CD74, PAGE1, UBL4A, EEF1A2, PCDH17, INA, ITGB8, RHOT2, ANKLE1, ZFP3, BCAS1, TRAM1L1, IRGQ, DLK1, TONSL, KASH5, MAP1LC3A, PCDHGB5, MT1A, VSIR, PRDM1, NOL4L, TNFRSF1B,
CCDC8, ESPNL, GREB1L, CEMIP2, MAGEB6, ZNF506, RSKR, CNOT3, CT45A7, IFITM1, RELB, EMB, BNC1, SPIRE1, SMOX, SNAPC4, TNFSF9, GATA4, DDX43, TRPV4, EVC2, FAM50B, LAMC3, CSRNP2, SDK2,
TRIM16, URB1, STOM, FBP1, ABCA1, DAZL, DPP9, MATK, PRRT4, ADAMTS7, RHBDF2, ZSWIM8, MAGEB1, RASGEF1A, KIF5C, ANKRD63, CATSPERQ, TBC1D9, MAMDC4, EN1, MAPK8IP1, ZNF512B, PHLDB2, BRDT, RFPL2,
HAS2, PHLDA2, SYNJ2, FNDC4, THEM5, BNIP3, PRR35, POU4F1, ITGA7, SERPINB9, CNTFR, CTSF, C1QL4, SLC15A3, SYNGR3, IRF7, ITGA4, HAND2, KRT31, GATM, C6orf15, SEMA7A, CUEDC1, MOK, MAGEB2,
MIDEAS, PLXNB1, S100A4, MMP12, MAPK8IP3, PLCH2, LYPD3, ABCA2, TPCN1, GDI1, PLPP6, CCDC73, GDF10, CALCB, GSTM3, PLEC, DDIT4L, GDPD4, ZNF550, ATP2A3, ADD2, MXRA8, OSR1, CCDC154, PDGFA,
DERL3, MYO18B, TGFB3, POTEI, WNT5B, NUDT12, INSRR, KREMEN1, KRT23, AMT, ETNK2, COL8A2, HECW2, TMEM158, FOXL2, ACER2, STIP1, TFAP2E, LRRTM1, ECEL1, DNAAF5, A4GALT, WWC2, CORO1A, LENG8,
PLEKHG4B, RFNG, S100A10, LCN2, LIX1L, PCDHA10, ZFR2, TM4SF1, SCRIB, DCBLD2, ARHGDIG, EDIL3, MFGE8, ZNF429, WFS1, TOGARAM1, PCNX3, LUZP4, KCNK15, VWCE, BRSK1, ASPG, GTSF1, KRABD4, JAM3,
WDR35, SLC29A4, COL14A1, FNDC10, IFT70A, IER2, SARDH, COL4A2, INPP5D, MICU3, SLC25A31, ALDH1A3, PDE4A, PROB1, FOXJ1, CA9, BST2, PRSS21, TSPYL6, KIF17, SRPX, NGFR, CCNB3, CAND2, CITED4,
RRAGD, TP53INP1, FAM219A, BEX2, FOXL2NB, HDAC10, ZBTB8B, GGT6, METTL1, PPP1R3C, INPP5E, M1AP, ZNF276, NAA11, TKTL1, PLK2, MAP1B, MAGEC2, SYVN1, TNNT3, TRIM7, ACTL8, HBQ1, CDPF1, ZNF750,
CLEC2L, RAC2, POTEC, CGAS, SPATA22, TMEM88, CPE, MGRN1, CES2, WNT1, PLK5, BCKDK, HS6ST3, DNAI3, CASS4, C22orf23, B3GALNT1, MTX3, KIF26A, ADAD1, LRRC32, RIBC2, SSX2, SUSD2, PSTPIP1,
TRPM2, MYBBP1A, C18orf54, NKX6-1, ZNF439, SYCP3, DMRT3, SPTBN4, GAS2L1, GJA1, GPC6, DOT1L, RHOB, ELF5, ZFP57, DNALI1, PAPLN, ANO8, AFAP1L2, CTHRC1, BEND4, ABCG4, CPED1, PSTPIP2, KCNG3,
GUCY1A1, ZNF14, H2BC1, MAPK15, LGI3, RNF44, MICB, TM7SF2, FBXL18, SSU72L2, RNF17, TGIF1, SZT2, GLIS1, SERINC2, GATA3, MUSK, KRT8, QKI, NUDT11, PNMA3, SAP25, WHRN, ANO7, FAT4,
SLC6A17, TNFRSF4, WSCD1, CRAMP1, PLCD1, SUSD6, PHF21B, TAF11L12, AKAP12, KDM4B, GALP, FCGBP, SH2D5, UST, TSKS, MTSS2, CD6, NPR1, SNX19, FBXO2, SERP2, TIMP1, ISLR, PEG3, PTCH1,
LRFN1, EHD3, PNLDC1, PINLYP, ZNF732, PLK3, POTEM, KLHL13, AMOTL2, ZNF541, RBM24, GNB4, MMP17, TTC14, NPY1R, ISYNA1, ULK2, SBNO2, TBX1, GPRC5B, ELMO1, TAF9B, PPP2R2C, MGMT, LY6D,
CRTAC1, PROM2, NKAPL, TUBB4B, ZNF256, PADI2, MAST3, CNN2, CHST15, LRRC8A, MAP2K3, SMTNL2, NECTIN2, ALPL, FBN2, WNT9A, REC8, RFX1, CYB5R2, ZC3H18, CCDC9, CRACDL, MAGEA9B, SLC22A31, ST6GAL1,
NPPC, FTHL17, ZBED2, MAP7D2, CDKN2B, MIDN, KCNA2, TXNIP, HECTD3, LTBP3, ADAM19, PKIB, CSAG3, CCN2, NPW, PGF, GYS1, EDA2R, PPL, SLC43A2, RINL, NACC2, NEBL, SUPT4H1, PARD6G,
RABL2B, TBKBP1, STRA6, RXFP1, SAMD4A

Down-regulated or lower (943):
RPL30, SLC25A12, CCNB2, EIF3D, RPS12, TMEM62, AGTPBP1, LDAF1, CANX, GSTP1, CHEK1, RPL5, H2AC6, RNF149, GOLM2, GDI2, SC5D, HNRNPK, CDKN2C, DSG2, SLC38A1, RPL18A, GART, PMEPA1, SLC16A1,
MAN1A1, TYRO3, CHMP4C, WARS1, HERPUD1, ANK2, LETMD1, APH1A, SPTLC2, ACSL1, RPL37, GPR15, GOLT1A, SH3YL1, RTKN2, FAR2, HSD17B11, SMAD2, LYPLA1, STAG2, BTN3A2, WDR36, PLS1, SLC3A2, EIF3M,
RPS13, SUCLG1, EXOC4, ESD, PRDX5, ALDOC, MTHFD2, GLT8D1, TRPM7, TXNDC16, SCAMP1, WWOX, HS2ST1, LMBRD1, BARD1, EIF2A, ALDH2, FNIP1, PCCA, LAMB3, PTEN, PHB2, SNW1, PGRMC1, EXOC6,
TMEM14B, DCAF16, RPS28, CCDC43, TMEM18, CLNS1A, RCC2, XRN2, SINHCAF, FDPS, DGAT2, RPL39, CAND1, POLA1, HSPD1, IMPDH2, SKIC3, NARS1, MICU1, PTCD3, SNRNP40, CPOX, ARPP19, DBNDD2, RPL36,
KLHDC10, THG1L, H4C15, UBR7, TIPARP, CD36, KITLG, EIF4B, IMMT, MSH6, DHCR24, H2AZ2, P4HA1, SUV39H1, PROM1, IPO7, TLR3, GNAT3, SLC39A8, PLEKHF2, MSH2, RARG, DCK, NAPG, POFUT1,
SCARB2, MBOAT1, VDAC2, HSD11B2, EEF2, PLRG1, OGT, H2AC25, HPSE, BAMBI, RPL38, STOX1, MAN2A1, KIF11, TMEM43, SLC27A2, TOMM20, CTDSPL, POGLUT3, EIF2S3, PFDN5, NSMAF, UFL1, EIF3F, HNF4G,
XPOT, H2BC18, LIN7C, PGAM4, ZNF277, FASTKD2, FAM199X, UBE3D, LRBA, WDR76, BIRC5, SAMD5, SNX3, RPLP0, ZGRF1, MT1X, TMBIM6, STARD7, IGFL2, RPL31, MPPE1, H3C7, NUCKS1, OSTC, KCTD3,
MRPL10, TTC33, MCM6, MATCAP2, AFG3L2, IARS1, OCIAD1, TMED7, HMGB2, SLC39A14, RAB4A, UXT, DCLRE1A, MCUB, SUCLG2, ACAP2, TMEM14C, TMEM106C, CDC123, ATP5F1B, UFC1, ECPAS, MRPL11, MYB, RPL6,
DSN1, RAD51AP1, RRM1, IFT52, EIF3E, SCD, RCAN3, ABI1, DERA, GLCE, LSM11, CCDC138, FANCI, TRABD2A, CAPZA2, BRK1, AZIN2, TARS1, LRPPRC, RACK1, HADHA, TM9SF3, CAMLG, BCL2, RAD51D,
ERGIC3, NOA1, FAABTP, RNF13, CCNB1IP1, TARS2, SACM1L, PDE4B, POLR1D, FRRS1, MAGT1, SUMF2, POLD2, NDC1, USP1, LTA4H, ZFAND1, RFC4, PRR15L, NDUFS1, PM20D1, CDT1, MCM5, H2AC12, MRPL15,
PRXL2A, SGMS2, CD59, ICA1, FGD3, RSL24D1, GTF3A, NDP, LPGAT1, MCM4, B2M, RPL36A, TIFA, SAMHD1, H2AC21, RAPGEF5, UBA52, SLC1A4, RPS4X, DYRK4, RPS6KA3, DOCK11, RPL10A, TSPAN3, TDO2,
STT3B, LNPK, TYW3, RAB33B, ALDH9A1, MOCOS, NDUFA9, EPS8, EIF3H, NNT, KANSL1L, TMBIM4, DHX40, TPD52L1, TFRC, MATR3, ZNF704, SP3, RCN1, SNRPD3, CEP78, RPL4, MT2A, BLMH, ARAP2,
RPUSD4, FAAH2, SSR2, SAMD9, ZZZ3, RHOT1, GALK2, LRRC8D, DNA2, RPL32, SYK, SRPRB, TEX264, NCR3LG1, MRPL37, CYB5A, HLA-E, CDC27, TTK, WASHC4, SH3BGRL, RTRAF, RAD51B, HMGB1, HINT1,
C1orf21, FAM111A, ZNF12, PTPN4, TRAM1, EPRS1, LMO7, VPS50, MRPS27, REPS1, HEPH, KIZ, RASGEF1B, CRBN, GMPS, GLOD4, CEP152, PARD3, COPZ1, ZNF639, PARN, NOL11, RPS11, IGBP1, COPB1,
IDH1, SEL1L3, LRIG3, H2BC12, GLYAT, KHK, MTA3, HADH, RPS10, H2BC11, CDK1, CCNG1, H2AC11, MIS18BP1, EHF, ANAPC1, TMEM97, CSNK2A2, ADIRF, TPT1, KLHL23, MCM3, MAT2B, TNFRSF19, LAMTOR3,
RPL17-C18orf32, MRPL13, RPS3A, TMEM117, FEM1B, ABCG2, SARS1, PTDSS1, RPS8, BUB3, SLCO1B3, APOL6, LAMC2, POLR2M, PRXL2C, GDNF, H2AZ1, GLDN, CDC5L, ANKRD28, GPN1, SREBF1, HIGD2A, DPY19L1, SLC25A3,
CIAO2A, PPIA, POLD3, PYGL, ERMP1, MSMO1, GNA13, SRSF10, ATF4, ATP5F1E, ELF2, AKR1A1, PFKM, HMGCR, DCTD, COMMD2, HADHB, MYO1D, GRPEL2, METTL17, SDHD, DCTN4, RPS18, TDRD3, GPT2,
CDCA7L, WDHD1, PSMB8, BMPR1A, KNTC1, QRSL1, TMEM106B, HEXB, TMEM87A, PSAT1, TOM1L1, NPNT, PXMP2, MAPK1, ZDHHC4, INTS10, ALDH18A1, USP25, RPE, DNAJA3, STARD4, NOP53, TMEM168, RPS6, VEPH1,
PGK1, SND1, JTB, RPS17, SEPHS1, MRPL45, POLR1B, EIF1AX, WARS2, BACE2, EIF4H, NUDT21, TTL, EML5, SLC38A2, KIF2C, CDK2, BUB1, H2AC19, SLC18B1, CUTA, H1-4, PEBP1, SLC7A11, PHKB,
IDI1, UQCRC2, RPL7, HAUS1, KIF18A, MAZ, PAFAH1B1, COX6A1, CTDSP1, ALCAM, RPS3, HMGN2, SELENOP, ZNF148, YWHAQ, THAP12, METTL9, MARS1, RLF, NABP2, ASAH1, KIF15, PCNA, C2orf15, TAGLN2,
BRIP1, SMAD9, RPL29, SLC19A1, EXO1, GARS1, COL17A1, PMF1-BGLAP, LNPEP, CSDE1, VAPA, MBOAT2, DIS3L, BAD, VDAC3, CD83, ATAD2, MACC1, CYP51A1, H2AC20, ZNF146, RAD50, PPP2R5C, FGFBP1, LDHA,
SKA1, SCGB1D1, SEPTIN7, ARL2, VEZT, CBFB, KIF20B, EEF1AKMT2, NDC80, PTPN9, SLC12A2, RPS2, NBAS, URM1, NAB1, TKT, AK2, RNF130, MAN1A2, RBMX, MIPEP, OSBPL9, ECSIT, SLC39A9, CCNA2,
GRID1, SMAGP, GAPDH, PRNP, SLC35A3, PRPF40A, RPL22, NCAPH, FUCA2, SMC3, RPL34, GPX8, OXR1, AK1, TSPAN15, RPN1, CLIC4, RPL27, H2AC4, NCKAP1, XRCC5, LIPH, H2BC4, RECQL, ANLN,
PTAR1, CNIH1, RPL27A, DENND11, DUT, TMEM54, ALG9, SIPA1L2, RPS14, NIPSNAP2, NUP205, TMEM243, PDK3, RPL26, HMGN4, LGMN, OLA1, FBXL3, DIAPH2, MRPL19, ZNF184, ERP29, TFAM, SEC22C, ESRP1,
ECI2, APPL1, LYRM4, H2BC9, RRAGC, ASCC1, TMC5, DYNC1I1, KLHDC8A, SHMT2, EEF1G, MRPS35, RPL35, PPP1CB, AZIN1, RFC2, UQCRH, CBR3, RPL23A, YEATS4, TMPO, PPP1CC, INSIG1, TCF19, RADX,
ATP5MC2, MTREX, PRPS2, TES, HMGN1, ACTG1, NME2, SNX14, GLRX2, ZRANB3, CCT7, HR, DBF4, MCTP2, NDUFAB1, GATB, ATP5F1C, H3C13, ZNF33A, QNG1, SET, C12orf57, PI4K2B, FANCD2, NPM3,
TOMM70, PRC1, SLC43A1, RAN, LMNB1, FZD6, ADCK2, ASPH, PALS2, LANCL1, LRP8, H2BC21, HFE, DDAH1, RPL14, TSEN15, CCT8, NPC2, H2BC15, UBE2D2, CSNK1A1, SLC6A9, SOAT2, SELENOF, TMEM165,
ACSL3, LDHB, RPL21, PTPRU, RPS9, WRN, MRPL30, FKBP10, MID1IP1, RDH11, DNAJC9, JDP2, TOPBP1, RNASEH2B, DDIT4, MED12, MRPS18A, ATP6V0E2, VSNL1, PPT1, CEP97, RPS23, RPL15, ZC3H8, GPR35,
PCK2, FZR1, MED21, NEIL3, CNTNAP2, RPL7A, ID3, GSTO2, LIMS1, NUSAP1, UBE2L6, EIF2D, OAT, RPL23, SYNCRIP, WDR74, SLC11A2, MACROD1, TXN2, NCAPG, RFC3, PPA1, FAIM, MCFD2, CEBPG,
NUP133, BOD1, CTNNA1, RBBP8, ARTN, KAZALD1, RPL35A, ERAP2, RPS7, APMAP, TMEM135, EEF1B2, MRPS18B, PRG2, NOB1, CEP192, NCOA4, DNASE2, ACSL4, RPL19, ALDH3A2, KDM4A, ACTR3, LARS1, GINS3,
NDUFS4, TCEA1, NT5C3A, GNPNAT1, CTSC, ATL2, MAL2, ARL6IP1, H2BC17, NAALADL2, KCNE3, SPOP, PPP2R5A, RPS20, TSPAN6, ERBB3, NR1D2, NQO1, ENDOD1, H2AC14, NUP54, C4orf46, H2BC26, SACK1B, CKS1B,
CCT3, BCAP29, AHCY, NDRG2, ASNS, EIF4A1, CALM2, TMX1, RPL12, MTDH, EIF3L, CFAP36, MBNL1, CARS1, GPSM2, PBK, SMYD3, H2AC7, CHCHD3, HLCS, MYO5B, BRCC3, RPS15A, DNAJB14, MCCC1,
MTUS1, SQLE, ERBIN, KPNB1, DGLUCY, FNDC3A, PRELID3B, TMED10, NEK2, RPSA, DDHD2, H2BC13, LMAN1, ANAPC16, H2BC5, EIF2S2, ANK3, ATP5PB, ATPAF1, TRIB3, PITHD1, MYL12B, ABCE1, RAB25, CEBPZ,
SLC35A5, NGRN, RNF187, CLIC1, EPHA1, PMPCB, ADAM10, ZNF581, PALS1, GTPBP8, TNPO1, SLC1A5, WDR72, VPS35, HDAC1, SNX6, DHCR7, RPS21, SRD5A1, RAB3GAP1, PGM2, TRIM2, RPS27A, NENF, TMEM14A,
STT3A, SLC44A1, GALNT1, SNRNP48, RPL18, HMGCL, PRDX4, NCOA7, DYM, RPL11, DDX47, NACA, CNBP, DSPP, CENPA, MTPAP, ATAD1, ATP5F1A, MAP3K20, EEF1A1, PSEN1, CDCA7, PHKA1, SLC41A2, SPTLC1,
LTAP1, REEP5, ZNF124, ATXN7L3B, ZNF33B, SP100, DEK, ENSA, RHEB, GMPR2, ARHGAP11A, POT1, GAS2L3, RPL37A, RLIM, H1-2, TOP2A, SRSF3, RAB27B, PRKCI, RPS19, SLC25A5, PCGF5, PPP1R8, BTN3A3,
TMED3, PHGDH, MRPS15, MTERF3, INTS14, PRDX3, ASS1, FAU, ECT2, EIF4EBP1, RPS5, HSPA9, PCSK9, ANO6, MRPL9, GHITM, NUP42, MRPL3, ZNF451, TLCD4, RPL13A, VIPR1, SCCPDH, CEPT1, SLC37A3,
ATL3, SNX13, TBL1XR1, CDC42SE2, SPG21, CADPS2, CCNY, RPS25, POLR1E, ETFA, MPZL1, ENO1, IPO5, CEP57, FBXO5, HDLBP, CDK4, GLB1

Study: GSE74251
